Organism: Homo sapiens
Source: Harmonizome dataset LINCS L1000 CMAP Chemical Perturbation Consensus Signatures
Set type: small molecule perturbation
Association: gene-small molecule associations by differential expression of gene following small molecule perturbation
Measurement: gene expression by L1000 assay

Increased expression (224):
TNFAIP1, FAM149B1, FASTK, PLCB2, OR1G1, RPL23A, CRTC1, RPS23, AGGF1, NEMF, SLC25A24, APOA4, ELK4, DNAJC24, RORC, IGF2BP3, RPS18, FEZ2, TM4SF20, TIA1, PAFAH1B1, PCDHA5, GCFC2, MRTFB, RPS15A,
VPS72, PCDHA9, PLXNA3, GALT, TRMT13, MUS81, C17orf75, POGLUT2, IGFBP4, PRKD3, RPLP0, DHODH, YIF1B, UTP14A, RPL7A, LRCH3, ETV1, CEP63, LPAR2, ZIC1, RNF170, ADCY3, NEUROD1, FPGS, RPLP1,
NHLRC2, MYO19, RUSF1, TLE2, PSMD7, SPAG16, MAP6D1, PAPPA, DDX23, SCARA3, GLYR1, SMAD6, PACS2, CHKB, DNASE1, MAPK8IP3, GPD1, CLPS, LMO1, SENP3, RPL41, MTHFSD, PSKH1, MDFIC, CHPF2,
STAMBP, MMP2, CCDC134, INVS, NFU1, RPL6, PAX6, CAMTA2, KDELR3, PMS1, ZSWIM1, CLIC2, REV1, BATF, ACKR3, UBL4A, GSE1, ACTR1B, SLC10A3, ULK2, TOR3A, MPDZ, TMC6, PCDHB13, ABI2,
FAM20B, NHERF2, HAUS4, EMC6, DIO3, LCAT, COQ9, GOSR1, TBC1D22A, AMH, GABRR2, KLHL20, FHOD1, NUCKS1, LSM6, MTG1, ADAM12, METTL13, CCL13, CSTF2T, STRA6, CIDEC, RAB28, PHACTR2, ZNF785,
MR1, IGFLR1, UPK1B, CRTAP, R3HDM2, CFH, NR1I3, SLC9A5, UTP25, GAS2L1, BACE2, COL1A1, TMEM223, BTN3A3, THOC5, SHANK1, ICE2, TSC2, PBX1, OR3A3, GLI2, MTMR1, MSL3, DMBT1, TCEA2,
ZNF282, LYRM9, TFAP4, FADD, CLCC1, GPR173, RTCB, FANCE, TMEM156, ZNF839, KRTAP5-9, APEX2, DNAJC17, RALGDS, DLGAP4, RAD51D, PLA2G2E, MTTP, NAT2, CCDC85B, BEGAIN, EGFL7, SNAPC5, CUL7, CPS1,
MRPL20, IFT38, ANAPC2, CTF1, STAT6, SMARCE1, PRKAG1, RPL32, VSX1, LAMA3, RORB, NAGLU, CUZD1, ZC4H2, RPL31, MGRN1, ABCA3, COG4, TTC31, EXOG, VAMP4, CTSC, OSGEP, ZNF76, CDK10,
ELAC2, TDP1, UMPS, TRAM2, MBTPS2, KLHDC4, FIRRM, KDM8, VIPR2, EIF2B5, CHST3, CHMP6, ADORA1, FBN1, ZMYM1, PCDHGB5, CALML3, NF1, PNLIPRP1, SLC25A21, HEMK1, TCF25, KYAT1, PTPN2

Decreased expression (198):
KCNE4 RUNDC3B GDF15 CDKN1A HLA-A KLHL21 RORA RASGRP3 NEU1 PACC1 RAPGEF4 EIF4A3 MYH15 SYBU FAU TESMIN SLC7A1 HMGB1 ASMTL MICA CCNA1 CDK5R2 TKTL1 CDK7 SNRPF
HBS1L SLC45A2 AP3B2 DDOST TOP1 ATP6V1C1 SIRT7 SAP18 C2CD2 RNF10 SERPINA3 GPR4 ANXA2 GNAS S100A14 MAP2K3 EGOT SPTBN5 PARD3 NME1 ANKHD1 SPIB ARF1 CDKN2A HMOX1
RBBP5 TMEM50A ARPC1A ARMC9 PRPH GPR75 ARL8B P4HB POM121L2 TARS1 HSPA9 STX3 RSAD2 TCP10L HLA-DQA1 CD74 GLA SLC47A1 RBMXL2 SAT1 ELF1 PROSER1 PRDX1 BCL11A MDH2
CD37 RPGR NPPA SORBS1 COX6A1 PELO GATA2 IFIH1 FOXO3 CCDC198 ACSL6 HSD17B12 MACO1 CASQ2 GPER1 PLAAT2 PABPC3 HLA-E ADIPOR1 UCHL3 S100A10 HLA-F FARP1 KCNAB2 ADIPOR2
EIF3H MX1 LRRC59 CYSLTR2 PLOD3 CNGB3 GSPT1 CORIN PCYT2 BBOX1 ACSL3 LONRF3 NPC1 FMO2 ZNF385D PPP1R3C PTTG1IP SQSTM1 RNF6 FLT1 TXNRD1 ACSBG1 SEC31A IL2RG ANKRD10
GM2A HLA-B PLA2G10 POLR1D SLC22A11 CNPPD1 SLC22A2 UBAP2 HLA-DRB1 LAMP5 SIGLEC15 FAM110B HSPA2 EZR YBX1 NEFM POLR2J ULBP1 TRPC6 RUVBL2 SLC6A12 IGBP1 CDKN2D KCNS3 MAN1A1
KLK8 LYN SLC1A1 ZNF257 ACAT1 GYS1 NT5C3A CREG1 TSGA10 IFI6 HSPA1L ZNF165 SDCBP REEP2 NAA16 CSNK2A2 ZBTB10 MLANA FAR2 NPM1 CCDC28A FRZB MYB ENOX1 DNAJB2
TAF4B VLDLR CANX ESD VPS11 RAB3B USPL1 DNAJC3 IFI30 SCGB1D1 TTC39A HSPH1 ISG15 ENTREP1 ITGA9 ST3GAL6 FZD4 FABP3 GFPT1 TUBA1B FAM53C PPP2CA SLC38A2

Set: BRD-K54463500
